# Tiapride-1200 mg/kg in Water-Rat-Heart-5d

Organism: Rattus norvegicus
Source: Enrichr library DrugMatrix
Set type: genes differentially expressed in rat or human cells and tissues after a compound
Resource: https://ntp.niehs.nih.gov/drugmatrix/

Up-regulated or higher (307):
S100a1, Inhbe, Ddx24, Selenop, Scn4a, Polr2i, Crym, Mrpl32, Tcea3, Clic5, Dctn5, Neurl2, Cox17, Tbca, Tpsb2, Tst, Septin2, Rbpms, Idh3g, Hspa8, Arrdc2, Clybl, Prps1, Atp6v1c1, Micos10,
Mpc1, Psmd12, Cmbl, Mrpl16, Fmc1, Ndufaf8, Atp6v0e2, Srp68, Rps6, Fuom, Taldo1, Ndufb8, Kcna2, Ivns1abp, Mrps14, Hrc, Use1, Psmd13, Tnfrsf12a, Chst10, Pkp2, Rpl32, Gadd45a, LOC100125365, Akt1,
Eif5, Mrps24, Rraga, Nptxr, Spink8, Psmb7, Clpp, Eef1b2, Map2k5, Amhr2, Ppp1r3c, Bola1, Uqcrc2, Slpi, Isyna1, Tacr1, Gadd45gip1, Cyp4b1, Adam15, Cox6a2, Plaa, Rpl29, C10h17orf58, Hrg, Ehd4,
Ddx1, Xirp1, Adora3, Med1, Psmd3, Timm23, Tmem256, Ttc1, Spry1, Mrps23, Cops4, Ghdc, Pla2g5, Atp5mc2, Gipc2, Akr1a1, Agl, Bnip1, Sertad1, Txnip, S100a9, ARD1, Tob2, Ptp4a3, Ccl5,
Grpel1, Pgm2, Rab3a, Cebpd, Fgf9, Gfm1, Depp1, Bcas2, Tnpo3, Tmem38a, Mcee, Oxr1, RT1-Da, Hprt1, Tbce, Ccng1, Capn15, Vps29, Atf3, Lrrfip2, Ca14, Polr2c, Slc4a1ap, Samm50, Tsen15,
Psma4, Ddit4l, Pdk1, Ypel3, Rps10, Penk, Lamp1, Phpt1, Lias, Fam111a, Tarbp2, Copb2, Cmc1, Cox14, Tmem134, Eif2s1, Coq10a, Dnajc15, Mag, Mgat3, Per1, Banf1, Col6a3, Psme1, Sesn1,
Uqcc2, Acta1, Ehd2, Anxa5, Cox7b, Ndufb10, Osbpl9, Rangrf, Gstp1, Smad5, Faap24, Ccnd2, Naxe, Dsp, Smtn, Gclm, Rpl6, S100a4, Psmb3, Mrps9, Cidea, Psmc2, Enc1, Dapk1, Popdc2,
Timp4, Abra, Isg20l1, Pmp22, Pdlim3, Sparc, Mbd3, Decr1, Trim63, Sars1, Jtb, Obscn, Ikzf5, Cox19, Cavin2, Sirt5, Rxrg, Cavin3, C18h18orf32, Mrpl42, Trir, Gypc, Nlgn2, Kgd4, Puf60,
Slc7a6, Rab29, Hltf, Lamtor1, Cops9, Gldc, Dhrs7c, Timm17a, Hspe1, Rpl39, Itgb1bp2, Rpl12, Mrps33, Nap1l4, Manbal, Guk1, Ndufa10l1, Mmp2, Psma1, Pabir1, Bola3, Dmac1, Pecr, Hddc2, Psmb10,
Sdhd, Kdelr1, Ankmy2, Txn1, Timm21, Tceal9, Pdp1, Glod5, Tefm, Coa5, Cisd3, Pklr, Babam2, Ola1, Popdc1, Mrpl15, Ibsp, Adprhl1, Adamtsl4, Tmem126a, Card19, Ndufs7, Rps17, Vps51, RGD1561181,
Vamp5, Sdhb, Rtl8a, Tnni3, Thap3, Dpp7, Hmga2, Sgcb, Swi5, Trak2, Mdh1, Mrps5, Asic3, H1f0, Tmem223, Tmem14c, Psmg1, Btg2, Gsta2, Fhl2, Pccb, Rnps1, Clic2, Scoc, Hcfc1r1,
Pola2, Iftap, Hccs, Tmem50a, Kmt2b, Rps15, Nnt, Akr1b1, Bsg, Ppp4r3a, Csrp3, Cox10, Serpini2, Trappc2l, Zfp36, Tle5, Lmcd1, Hhatl, Ppa1, Sert1, Psmc4, Gatad2b, Alas1, Pmvk, Fundc1,
Baat, Fitm1, Smpd1, Coq7, Cyb5a, Rpl10, Prdx2

Down-regulated or lower (293):
Acaa2 Acacb Acadm Acads Acadvl Acat1 Acox1 Acsl1 Acta2 Actn2 Actr10 Afg3l2 Aifm1 Akap1 Akap17a Akt2 Alas2 Aldh6a1 Amfr Anapc5 Ankrd10 Ankrd13c Anp32e Apoo Araf
Arhgef7 Arl2bp Arl6ip5 Atp1b1 Atp5f1a Atp5f1c Atp5f1d Atp5mc1 Atp5mc3 Atp5pb Atp5po Bckdhb Bckdk Bpnt1 Bri3 Btbd1 Btbd2 Bzw2 C17h6orf62-ps1 C1qbp Calm3 Cand1 Canx Casq2 Cavin1
Ccdc141 Ccdc167 Ccdc80 Ccni Ccnt2 Cd36 Cd74 Cdk11bl1 Cdv3l1 Cep85 Cfl1 Ciao2b Ckm Clcn1 Clic4 Clpx Cltc Copa Cox18 Cox8b Cpd Cpt1b Crat Cryab Cs
Csde1 Ctbp1 Ctsd Cul3 Cxxc5 Cyp51 Dcn Ddx27 Ddx50 Ddx6 Dlat Dnpep Dram2 Dstn Dusp7 Dynll1 Dyrk2 Ece1 Echs1 Eci3 Eef1g Egln1 Ehd1 Eif3a Eln
Esd Etfb Fam162a Fblim1 Fbxw5 Fhl1 Fitm2 Fth1 G3bp2 Gabarap Gja1 Glul Got2 Gpc1 Hadh Hand1 Hectd1 Hibadh Hsbp1 Hspa5 Hspb6 Hspb7 Hspb8 Hypk Id3
Igfbp5 Igfbp6 Il6st Immt Inpp5a Irf2bpl Irf7 Isca1 Itgb1 Ivd Kank1 Kiaa1191 Klf4 Klhl41 Kmt5c Krcc1 Lamb2 Ldb3 Ldhal1 Ldhb Lmod2 LOC120101643 LOC685548 LOC690109 Lrp1
Lrrc4b Ltbp4 Man2c1 Mavs Mccc1 Mdh2 Mfn2 Miga2 Mmp15 Mpp1 Mrps7 Mxd4 Myadm Myh9 Myl3 Mylk3 Napa Ndufa3 Ndufa5 Ndufb5 Ndufs2 Ndufs6 Ndufv2 Nexn Nfe2l1
Nisch Nme2 Nptn Nrep Nudt4 P4hb Pacc1 Pacsin2 Pcbp1 Pcca Pde4b Pde4dip Pdia3 Pdk2 Pecam1 Pgam1 Pgk1 Pitrm1 Plekhb2 Plk2 Pln Pnrc1 Postn Ppp2ca Ppp2r1b
Prkar1a Prph Ptpn11 Pts Qki Rab21 Rab6a Rack1 Ran Rbbp7 Rbm18 Rcan2 Rere Retsat Rhot1 Rnasek Rnf10 Rpl23 Rps19 Rps20 Rps8 Rpsa Rrad Rsad2 S100a16
Scn1b Sdcbp Selenow Serpinh1 Sft2d1 Sh3bgr Slain2 Slc25a3 Slc25a4 Slc30a9 Slc38a2 Sln Sod2 Sorbs1 Sorbs2 Sox18 Sparcl1 Spop Sptbn1 Ssna1 Stard7 Stat3 Stmn1 Suclg1 Sypl1
Tagln2 Tardbp Tceal8 Tcp11l2 Thada Timm10 Timm44 Tjp1 Tm9sf2 Tmed2 Tmed9 Tmem65 Tmod3 Tnfsf12 Tnnt2 Tns1 Tpm1 Tpm4 Tpt1 Trim5 Trim72 Tsen34 Tspan12 Tspan3 Ttn
Tubb5 Ube2b Ube2g2 Ucp2 Uqcrh Usp14 Vegfa Wdr1 Wdr13 Wsb2 Ybx1 Ybx3 Ywhah Zbtb7a Zc3h15-ps3 Zfp330 Zfp36l1 Zfp638
